Set: CPC009 MCF7 24H-BRD-K89546934-10.0
Species: Homo sapiens
Database: Enrichr library LINCS L1000 Chem Pert
Set type: genes differentially expressed after treatment with a drug or compound
Resource: https://clue.io/

Up-regulated or higher (85):
- PLSCR2 (phospholipid scramblase 2)
- ZNF93 (zinc finger protein 93)
- SPPL2B (signal peptide peptidase like 2B)
- CACNA1F (calcium voltage-gated channel subunit alpha1 F)
- INHBE (inhibin subunit beta E)
- PLP2 (proteolipid protein 2)
- SRC (SRC proto-oncogene, non-receptor tyrosine kinase)
- FGA (fibrinogen alpha chain)
- UGT8 (UDP glycosyltransferase 8)
- ZRSR2 (zinc finger CCCH-type, RNA binding motif and serine/arginine rich 2)
- GRK6 (G protein-coupled receptor kinase 6)
- PODXL (podocalyxin like)
- ERC2 (ELKS/RAB6-interacting/CAST family member 2)
- RABGAP1 (RAB GTPase activating protein 1)
- CCND2 (cyclin D2)
- PPAN (peter pan homolog)
- HAVCR1 (hepatitis A virus cellular receptor 1)
- PRR5 (proline rich 5)
- PIGF (phosphatidylinositol glycan anchor biosynthesis class F)
- RPL31 (ribosomal protein L31)
- POLR3F (RNA polymerase III subunit F)
- ACTL7A (actin like 7A)
- DPYSL4 (dihydropyrimidinase like 4)
- SRPK3 (SRSF protein kinase 3)
- NUCB1 (nucleobindin 1)
- EIF4E (eukaryotic translation initiation factor 4E)
- IL17RB (interleukin 17 receptor B)
- MRPL15 (mitochondrial ribosomal protein L15)
- DR1 (down-regulator of transcription 1)
- PLXNA1 (plexin A1)
- SIGLEC8 (sialic acid binding Ig like lectin 8)
- POU3F2 (POU class 3 homeobox 2)
- BEST2 (bestrophin 2)
- ZYX (zyxin)
- PLXDC1 (plexin domain containing 1)
- AKIRIN2-AS1
- BMP15 (bone morphogenetic protein 15)
- ARHGAP19 (Rho GTPase activating protein 19)
- MTERF4 (mitochondrial transcription termination factor 4)
- MGRN1 (mahogunin ring finger 1)
- STUM (stum, mechanosensory transduction mediator homolog)
- ZSCAN12 (zinc finger and SCAN domain containing 12)
- RNASEH2A (ribonuclease H2 subunit A)
- SOD2 (superoxide dismutase 2)
- SLC38A7 (solute carrier family 38 member 7)
- SQLE (squalene epoxidase)
- EPB41L1 (erythrocyte membrane protein band 4.1 like 1)
- IFT122 (intraflagellar transport 122)
- EPS8L1 (EPS8 signaling adaptor L1)
- PRAF2 (PRA1 domain family member 2)
- MBNL1 (muscleblind like splicing regulator 1)
- ALDH1A3 (aldehyde dehydrogenase 1 family member A3)
- NOX4 (NADPH oxidase 4)
- COCH (cochlin)
- RENBP (renin binding protein)
- NQO2 (N-ribosyldihydronicotinamide:quinone dehydrogenase 2)
- DTNA (dystrobrevin alpha)
- PRPF18 (pre-mRNA processing factor 18)
- IMPG1 (interphotoreceptor matrix proteoglycan 1)
- WFDC8 (WAP four-disulfide core domain 8)
- SNHG20 (small nucleolar RNA host gene 20)
- PRX (periaxin)
- SNAPC3 (small nuclear RNA activating complex polypeptide 3)
- SLC22A1 (solute carrier family 22 member 1)
- SERPINB13 (serpin family B member 13)
- NOL7 (nucleolar protein 7)
- ASAP2 (ArfGAP with SH3 domain, ankyrin repeat and PH domain 2)
- RPL18 (ribosomal protein L18)
- SPINK2 (serine peptidase inhibitor Kazal type 2)
- SLC29A1 (solute carrier family 29 member 1 (Augustine blood group))
- TDRD3 (tudor domain containing 3)
- NR4A1 (nuclear receptor subfamily 4 group A member 1)
- CEP72 (centrosomal protein 72)
- RIMS2 (regulating synaptic membrane exocytosis 2)
- PLXNB1 (plexin B1)
- MLNR (motilin receptor)
- NPEPL1 (aminopeptidase like 1)
- APEH (acylaminoacyl-peptide hydrolase)
- SLC38A6 (solute carrier family 38 member 6)
- PATJ (PATJ crumbs cell polarity complex component)
- ADAMTS8 (ADAM metallopeptidase with thrombospondin type 1 motif 8)
- ARHGEF10 (Rho guanine nucleotide exchange factor 10)
- SSTR3 (somatostatin receptor 3)
- NRXN2 (neurexin 2)
- SLC30A10 (solute carrier family 30 member 10)

Down-regulated or lower (176):
CACNB1 FN1 ATG9A SKIC2 GCG MRPS16 TMCO1 SMARCA4 DRD1 HLF LINC01558 AMELX COASY PPM1D CD55 MIF CASP2 FLT1 CDK1 CIRBP ANXA2P2 TOP2A TFDP1 HEMK1 CLCN7
CEP83 CCDC106 CTNND1 DAB2 ATP2C1 ACTB DLEC1 CXCR3 GLUD1 HBS1L WIPI1 TSPAN6 DHRS2 PVRIG WASHC4 C6orf47 NSUN6 HGFAC CMPK1 BEND5 DICER1 ZNF586 APOE AGBL2 CTNNA1
MTCL1 GRN INPP1 ADM DBP ADRB2 ANXA2P1 PYGL DGKZ CTAGE1 CADM4 FFAR2 PLA2G4A BLVRA NFE2L2 ATPAF2 DSCR4 FGFR2 CREBZF CALM1 CASP3 CCDC33 EN1 SLC25A14 HLTF
PSME2 CEBPE CYP39A1 ETS2 ACAT2 FLOT1 BCLAF1 CD207 FCAR LINC00588 FBXL15 ARRB2 TMEM97 RAI14 DEDD EPB41L1 ARHGAP35 CREBBP ADAM22 NUP93 EEF1D CCT3 SEC22B ACAT1 OXA1L
BECN1 CD81 ABCG1 LSR BTF3 RAB31 ASPM EBP ALDH3B1 DDX19A CXCR4 ASB4 EXT2 BMAL1 FNDC3A GNPDA1 FAM215A SUGCT CYB561 ADSS2 DENND3 FUBP1 ADAMTSL3 CCHCR1 ANXA11
DOCK6 ANAPC5 BTK ARIH2 CCL18 EDNRB CHD3 KHDC4 GTPBP4 ANG ACTN2 CAV1 BHMT2 CSTF1 EGR1 B4GALT1 CD24 NRCAM CROCC CSGALNACT2 MNAT1 DHX9 PSME3IP1 BACE2 RBM15B
CPNE3 DNAJC2 RXYLT1 PRB1 FKBP1A DMP1 IGHM ERAP1 FOS CYP4A11 CBLB AFM AGK ITGA10 CHI3L1 TPD52L2 CCDC40 H4C4 CLIC4 RALA ALOXE3 ABCD1 PIN1 HMGCR CREB3L1
DCPS
